Gene list: CRCGN014_HEPG2_24H:I18
Species: Homo sapiens
Database: Harmonizome dataset Carcinogenome Chemical Perturbation Carcinogenicity Signatures
Description: 4-(1-methyl-2-oxohydrazino)-1-(3-pyridinyl)-1-butanone 20.11 um perturbation at 24 h in HEPG2 (Carcinogenome)
Set type: small molecule perturbation
Association: gene-small molecule perturbation associations by differential expression of gene following small molecule perturbation
Measurement: gene expression by L1000 assay

Increased expression (176):
ADGRE5, PPARG, RPP38, CCDC92, KLHL21, INPP4B, NR3C1, RELB, RXYLT1, CBR3, ABCC5, BACE2, CASP2, FZD7, PFKL, JADE2, TIAM1, NFATC4, NR1H2, NNT, MAP7, MICALL1, GATA3, DIO3, PLCD1,
RRS1, NOSIP, BIRC2, DKK1, DYRK3, IRF1, LOC122526780, SUV39H1, TNFAIP2, PLEKHA6, APOL1, PRRX2, NXPH3, CCDC85B, SMIM40, CYP4F12, ADM2, GATD3, KIF5C, SH3BP1, CCIN, SLC6A13, SIRT3, RAB11FIP1, CYB561,
SRD5A2, IFT56, SNAP25, CCDC9, CASP10, ADRB2, EVX1, ZC4H2, PKLR, APOBEC3C, ADO, RARG, GPER1, MAST2, SPI1, CRTAP, CYBA, DCAF11, LFNG, GUCA1B, PPP2R1A, MACIR, CRYBG1, CX3CL1, BATF,
HIC2, DIXDC1, IKZF1, LYRM1, ACTC1, GSTA1, PRR5, UPK1A, OR3A3, FLOT2, ACSM2A, FASLG, GRWD1, MLYCD, PJA2, DAPP1, HOXC5, STK32B, RAB36, PLSCR1, ZNF428, RIPOR1, GCAT, IRF5, MINDY1,
CDKN2C, HIVEP2, CA9, CER1, FER, SLC5A2, MAN2A1, PIK3R2, DCAF15, ATF7IP2, BTN3A1, DIP2C, CAVIN3, ZBED5, NPFFR1, OSBP2, SLC7A4, EPHB6, VENTX, ADAM30, PPM1F, MIA, PGPEP1, PLEKHA4, U2AF2,
YIF1B, RNASE12, REM1, TDP1, ZNF180, DKKL1, SLC35A3, HBQ1, ZNF197, SLC17A3, GATA1, PCDHGB5, PRKAB1, CCDC70, POLD1, KRT19, GJC2, PAX1, STC2, LRIG3, KLF1, IL36A, IRAK4, HAS2, SLC22A4,
TRPV4, H6PD, ANO1, SPTA1, KRT14, PDE6G, ZCWPW1, ACTL7A, TTLL3, ADAMTSL4, NCKAP1L, TOP3B, RAB3D, EIF4EBP2, RHCE, ZIM2, ATP2B1, CD5, NUP93, KCNH4, KEL, PCDHA10, MAP3K10, OVOL1, HMX1,
PWP2

Decreased expression (102):
CCDC86 ZMIZ1 DNM1L MRPS2 TARBP1 PCNA RPIA GDF15 DSG2 IARS2 CD320 TRIB3 CCNB1 TIMM9 KDM3A ISOC1 PPP2R3C POLR2I GOLT1B MAPK13 COG2 HMG20B NVL YARS2 NDUFA7
DHRS7B HSPB1 PEG10 RGS2 CRK FIS1 RPN1 STAT1 TES LYRM4 GNAS NDUFB4 SLC12A8 PDCD5 G3BP1 SEC16A MAIP1 ITGB1BP1 RAB33A TLCD3A FABP5 ASAH1 HSPA5 RAI14 NELL1
PAK1IP1 COX6B1 PHOSPHO2-KLHL23 NGRN FHOD1 RALA TNFSF15 RPL26L1 MORC4 CNBP NDUFB11 PRSS8 PSMA6 SMARCAL1 TBCB HSPE1 PFDN2 SCAP MRPL37 ATOX1 GCNT2 ZCCHC2 PLA2G12A NUAK1 YIPF1
CEBPG MRM3 NOL7 MED24 LOC124907782 MFF TIMM10 SLC25A16 H1-4 CD200 MTX2 DEGS1 RAI1 MRPS15 ZNF146 DNAJC5 SPATS2 CUTA NDUFS4 CERS4 EGF USP39 YARS1 GLRX2 FADS2
HSPA1B FLCN
